Organism: Homo sapiens
Source: Harmonizome dataset Tahoe Therapeutics Tahoe 100M Perturbation Atlas
Set type: drug perturbation
Association: gene-drug perturbation associations by differential expression of gene following drug perturbation
Measurement: gene expression by RNA-seq

Increased expression (100):
DDX1 AKAP12 HSP90AB1 HNRNPA1 MYH9 LPIN1 EEF2 CANX SPTBN1 HNRNPDL ITPRID2 NFE2L1 NFAT5 NCOR2 MCL1 HMGB2 VCL RBPJ TOB1 TIMP2 ENAH ZCCHC7 GPC5 SFTPA2 HSPD1
BNIP3L ENO1 TPM3 IGF2 CNOT1 RBM33 CCNY LDHA PCM1 PRKAR1A AKT3 SRRM2 HSP90B1 SNX14 THBS1 ASCC3 DDIT4 PHF3 AFDN HNRNPC DST BCAT1 PIBF1 HERC4 COL4A2
PJA2 EIF3A EEF1A1 SET GOLGA4 MMP2 TERF2IP PICALM SREBF2 TTC3 MORF4L2 MMAB ITGB1 AHR RPL3 TMF1 TENT5A DHX8 CD55 FMNL2 ERBIN USP9X KIF5B GDF15 VEGFA
DNAJC5 FAM114A1 PPARG ANXA2 ARRDC3 TMTC2 KDM3B PFKFB3 SH3RF1 MBNL1 ANP32B TOP1 CDC27 WAC PSMD11 NPM1 PDLIM5 MYH10 CUL3 MBTD1 PDE8A SF3B3 MKI67 SEPTIN9 AP3B1

Decreased expression (100):
GAPDH NALF1 NRG1 COL1A1 LSAMP RPS6 TPT1 PTPRD SYT1 THSD4 ZNF804A RBMS3 LRFN5 ZBTB20 CADM2 PCDH9 NREP RPS24 FMN1 RPL34 RPL19 KLHL13 RPL35A VIM RPL38
DTNA ACTG1 CACNA2D1 IMMP2L HAND2 IFI16 TRIO NUCKS1 PTPRK MEIS2 RPS19 ARID1B TPST1 BCAS3 RPL27 RPLP1 PLEKHA5 CD36 RPS11 NAMPT PRKRIP1 HIP1 RPS5 RPL31 MSI2
SLIT2 IER3 AHNAK HSP90AA1 MAP1B BPTF SMURF2 RPLP0 RPS3 PTMA IGF1R VDAC1 SMARCC1 RPL36A DNM3 UNC5C MARCKS RPL32 COL4A5 SMYD3 CACNB2 NRP1 KLF6 FOXP1 RAP1B
DDX5 ZNF609 PDZRN3 FKBP10 NF1 SLC8A1 RPS14 RBM39 SP100 COL3A1 TMSB10 RPS8 RPLP2 CNTN4 CBX3 DACH2 CALD1 GNB1 PABPC1 DLG1 TOMM20 GPBP1 ANK3 CCND1 CRH

Set: Ataluren_CHP-212
Ataluren perturbation in CHP-212 cell line (Tahoe Therapeutics)
